Organism: Homo sapiens
Source: CM4AI KOLF21J CRISPRi Gene Perturbation Atlas, Harmonizome

Up-regulated genes (249):
ACE2 ADAM22 AGR3 AGXT ANGPTL2 ANXA13 APOBEC4 AQP1 ARHGEF5 ASB15 AVPR1A AZIN2 BLNK C10orf90 C11orf16 C11orf87 C16orf78 C1orf162 C2CD2 C5orf52 C8orf74 CATIP CCDC92 CCN4 CCR4
CD8A CDC42EP1 CDCP2 CEBPE CEND1 CERT1 CFAP70 CHRFAM7A CHRNA5 CIBAR2 CLEC14A CLEC4A CLSPN COL11A2 CPLX1 CRIPTO CRYBA4 CSAG1 CSF1R CTXND2 CXCL14 CXCR4 CYBRD1 CYP2E1 DBH
DERL2 DGAT2L6 DIPK1C DIRAS2 DLL4 DLX4 DMRTC1B DNAH7 DRC1 DRGX DSCAML1 EFCC1 EIF5B ERO1A FAM187B FAM221B FAM9B FBXO47 FNDC9 FOSB FOXJ1 FZD1 GABRR1 GABRR2 GALNT5
GBA3 GCNT7 GHITM GINS4 GJA5 GLIPR1 GPR149 GPR75 GPRC5B GPSM1 GRIN1 HABP2 HCK HES7 HIGD1B HIGD2B HIPK4 HLF HNRNPA0 HSD11B1 ICAM5 IDI2 IFNAR2 IGSF23 IGSF6
IL17RD IL2RA INHBC IRAK2 ISLR2 KCNJ2 KDELR2 KIAA1755 KLHL33 KLHL35 KLRF1 L3MBTL3 LEF1 LHX6 LIMK2 LIPK LOC124903317 LOC124906010 LRP1B LRRC3C LRTM2 LY6K MAB21L2 MAGIX MC4R
MEDAG MEPE MGAM2 MIA MLIP MPZL2 MRPL33 MT3 MUS81 MYMK MYO1A MYOZ2 NAPSA NCF1 NCR3 NIM1K NLRP10 NOL12 NOX1 NPFFR1 NPIPA5 NPIPB7 NR1H4 OPN5 OR1F1
OSTN OXT P2RX5 PABPC1L2A PADI6 PAK3 PATE2 PCDHB4 PCDHB9 PCDHGB4 PDCD2L PDE6C PECAM1 PF4V1 PLB1 POU4F1 PRMT8 PRSS22 PRSS3 PTGDS PTH PTPN22 PVRIG QPCTL RASA4B
RASD2 RAX2 RBP4 RGPD5 RNASE11 RPL23A RSPH10B RTBDN RTN4RL1 S100A1 S1PR5 SAXO4 SCN2B SELE SELENOH SH2D6 SHCBP1L SIX2 SLC22A13 SLC25A45 SLC28A1 SLC39A9 SLC47A2 SLC6A2 SLCO2B1
SLFN12L SMIM45 SOX30 SP100 SP7 SPATA31H1 SPEF1 SPINT4 SPMIP9 STRIT1 SUSD2 SYCP3 SYT15B SYT5 TAF10 TAS2R10 TBC1D26 TCF23 TENT4A TEX13B TG TGFB3 THSD8 TICAM1 TIGD3
TMEM132E TMEM184A TMX2 TNFSF13 TOMM6 TOMM7 TPSD1 TRAF3IP3 TRIM42 TRIM67 TTC16 TTC36 TTR UBE2L5 UFSP1 VTCN1 WDR18 WFDC1 WFDC8 WIPF1 YY1 ZNF385A ZNF492 ZNF710

Silenced gene: ZNF738
